Gene set: MAP3K6
Species: Homo sapiens
Database: Harmonizome dataset CM4AI KOLF21J CRISPRi Gene Perturbation Atlas
Description: mitogen-activated protein kinase kinase kinase 6. This gene encodes a serine/threonine protein kinase that forms a component of protein kinase-mediated signal transduction cascades. The encoded kinase participates in the regulation of vascular endothelial growth factor (VEGF) expression. Alternative splicing results in multiple transcript variants. [provided by RefSeq, Jul 2014] (NCBI Entrez Gene Database, 9064)
Set type: gene perturbation
Association: gene-gene perturbation associations by differential expression of gene A following perturbation of gene B
Measurement: gene expression by RNA-seq

Increased expression (293):
PARP3, CACNA1E, TAS2R1, TNFSF13, PBOV1, MYCT1, MYOM1, ARSA, TRIM74, SUSD2, F7, GUCY2D, C1orf141, PTH2, SKOR1, FAM167B, HEATR9, BSND, OR52A5, KREMEN2, FGL2, DNASE1L2, FOXA1, DGAT2L6, OR2B6,
HORMAD1, DUSP15, SMIM5, OCSTAMP, COPZ2, PMCH, CLCF1, RAMP3, CNDP1, FGF8, SCIN, TWIST1, FXYD3, MNX1, IRX1, ICAM5, ASCL1, NR4A2, TIE1, ABI3BP, OXT, MYO1G, TSHZ1, RNF133, HLA-DPA1,
OVCH1, PODNL1, SLC22A7, HES2, NWD2, KIAA1755, IL17D, CIMAP2, KIFBP, IRAG2, STX11, SRGN, FMOD, CEACAM6, SLC2A2, SLC1A2, GRAP, IMPG1, IMPG2, FAM228A, NIBAN3, TOMT, SPATA31H1, FAM240C, LRRC8C-DT,
LOC124903233, H3-7, MINDY4B, IQCN, CLEC20A, CFAP276, TENT5D, H2BC3, MINAR2, OSTN, CSAG2, SDR16C5, FOXD1, GABRB2, HDC, ISM2, USH1G, TSSK6, SIX2, TMPRSS11F, INHBC, ZACN, NYAP2, NOTO, TFPI,
GOLGA6L4, LRRN4CL, LGSN, TAS1R1, ABHD15, GJD4, PIWIL1, PRR18, KLRF1, DMBX1, C1orf162, TMEM235, NR1I3, FGF23, TFAP2E, DGCR6, CYP2A6, CYP1A1, CDHR5, KLHL41, SLC32A1, ADAM8, HPX, CDH19, PCDHGA7,
HSPA1L, PTGIR, CCL25, KCNK7, MRLN, GRIN1, ZNF541, CSTA, SPATA31A1, CXCR6, S100Z, ANKRD63, P2RY13, BDKRB2, TEKT5, CSF1R, SLC25A34, NOTCH4, IL25, CASQ1, MGP, PCSK1, GBX1, TTC22, ADRA2B,
MYH7B, TCAP, ITGB3, RIPPLY2, ZC3H12D, RGS11, LRRC3, NTN5, DLX5, NR5A1, INSM1, RFPL4B, CFP, ANGPTL3, NPAS4, KCNJ15, PGM5, ANXA8, NRBP2, COL12A1, PPP1R3G, FRMPD1, ACSM1, LCP1, EPX,
ANKRD1, PLGLB1, ALOX15B, KMO, SFN, PRAM1, IL33, TBPL2, VTCN1, FUT5, DNAH8, PCDHGB5, GH2, LANCL3, IFITM10, DMRTC1, RGS7BP, ZBTB7B, SEC14L6, SPOCD1, NPY5R, ARL8B, PNISR, FAM20C, ALX3,
ARHGEF4, EEF1D, ZNF772, CERS1, BIRC5, TMEM177, ATP2A2, DNAJC19, PHF20L1, PSMD1, ZNF675, RHOT2, CNIH4, DNAJC7, RARS1, FBXO6, CIC, TENT5A, TCEAL1, CA10, GDF15, PPM1M, ADGRD1, SERP1, LGR5,
ZBTB21, RPH3A, ARMC6, TAF1B, NANP, SRSF1, CPNE1, SEPTIN11, ZNF750, CHST7, CHST10, GUCA1A, TRMT44, PIGU, APMAP, PCSK9, NRSN1, IGFBP7, TCEANC, OBI1, KDM6B, TCF7L1, HAGHL, MED1, MXD1,
COPS8, PEMT, TSPAN2, NKX1-2, IGFBPL1, HDIP1, NCBP2AS2, TMED4, IGSF6, ERLIN2, BRD7, BUD31, GDE1, MRAS, C3orf18, ARHGEF35, MINAR1, NNAT, FSD1L, LRRC8A, LETMD1, CENPM, NRTN, DDHD2, IQANK1,
KLHL36, NIPAL3, ASB8, FZD4, GYG1, BABAM1, RBPMS2, TBC1D9, ILDR1, TIMM23B, EIPR1, C19orf53, HMGCS1, RANBP3, TNFRSF12A, HELQ, ANKRD40, AP3M1

Decreased expression (127):
CCDC18, NUDT4B, ENKUR, TRIM62, CLIC6, KIRREL3, NEFL, ANO3, AKR1D1, PLCZ1, IL11, LIME1, CERS3, CDHR2, PCP4L1, ANKRD65, SIT1, CNGA4, HSPB6, OR2A12, LY6G5C, TRAM1L1, DNAH11, IL15RA, DENND6B,
HLA-DOB, PEAR1, ERVV-2, EOLA1, BHMT, CDC42EP5, SP140L, SLC36A2, CISH, DAW1, SIDT1, FSHR, FERMT3, ALK, MPZ, C2orf80, BRINP2, IFIT5, RPUSD1, PLPPR5, CLPTM1, GRK5, ZNF83, YARS1, RCL1,
KALRN, PRORP, BCLAF3, CTU2, SLIRP, NEO1, EXT2, WWOX, NPR1, SGPP2, SLC4A5, TNNC1, FAM43A, COL6A6, TUBB2A, KCNK5, ALYREF, EDEM2, MXD3, SMCO4, ATP5PD, CACNA2D3, NR2E3, PCED1A, SACM1L,
KIAA1958, PIERCE2, KCTD12, YIF1B, CCDC33, NPIPA6, TMEM238, GPR82, DBNDD2, SP1, LTBP4, KANK3, ZEB1, USP2, FANK1, SCN1A, ADAMTSL4, KIFC3, PDZD4, LZTS2, HESX1, ZNF385A, EMILIN2, ACTN1, PIP4K2A,
SLC6A6, ZMYND19, ANKRD36, GCNT1, CRIM1, LDLRAD3, POU3F1, PDLIM1, CBX2, VPS37A, SPINT2, ZNF519, CCDC57, DDAH1, NRXN3, FRRS1L, CRISPLD1, DSEL, ATM, EPHA1, HSPA1B, PRP4K, H1-2, C1R, PIK3R5,
FIGNL1, WDR41
